Organism: Mus musculus
Source: Enrichr library RNAseq Automatic GEO Signatures Mouse
Set type: genes differentially expressed between conditions of a GEO RNA-seq study

Up-regulated or higher (250):
Gm4735, Lyplal1, Kcnk5, Gramd2b, Hdac5, Tle4, Tdrp, Myo6, Mboat1, Nfe2l2, Gm6352, Ndrg3, Tgfb3, Dtx1, Vipr1, Nebl, Tmem37, Rorc, Il17re, Flna, Racgap1, Alpk2, Foxf2, Ccr9, Il1r1,
Hs3st3b1, St6galnac1, Ncoa7, Tgfbr2, Itk, Carhsp1, Rflnb, Scart2, Pdlim5, Il18r1, Chd7, Sgms1, Rnf144a, Gpr132, Orai2, Dse, Mettl24, Kcnab2, Cry1, Smtn, Itgb3, Hlf, Emb, Lef1, Fam177a,
Fhip1b, Prex1, Rcbtb2, Tmem221, Dap, Slc26a11, Rasgrp2, Srp54a, Ocln, Spsb1, Ccl20, Acap3, Arhgap39, Tmem71, Adamts14, Mstn, Vax2, Slain2, Klhl5, Ehd3, Lgmn, Eeig1, Dlg2, Fam20a, Acp3,
Bik, Atp10a, Hpcal1, Aqr, Dusp10, Ccdc22, Aqp3, Ranbp10, Abhd15, Stmn2, Pdzrn3, Tspan2, Mctp2, Ppp2r5a, Crmp1, Focad, Ppp1r14c, Hid1, Hsd17b7, Slco3a1, Sox4, Trp53i13, Tcf7, Ggt5, Syne2,
Idh2, Tmeff2, Mfsd6, Susd3, Wnt5b, Cnga1, Dpp4, Dennd2d, Agfg2, Ifi211, Prg4, Gpr171, Gm12663, Man2a2, Itga7, Xylt2, Add3, Mcoln2, Pde3b, Mmp25, Sema4f, Sema4a, Tmem9b, Tbc1d1, Satb1,
Mmp14, Atp8b4, Slc16a5, Ramp3, Gab3, Trim16, Nr1d1, Klhdc2, Rhoj, Syp, Abtb2, Rnf32, Cyp2s1, Selenop, Ntrk3, Slc20a1, H2-Q2, Pxdc1, Rpa1, Gtf2i, Klrk1, Ccr6, Il17a, Scml4, Ust,
Fam78a, Ankrd35, Ifi204, Pou2af1, Emp1, Prss12, Commd8, Tmem176b, Zbtb32, Gm13316, Slamf6, Arid5a, Arhgap29, Golm1, Pim2, Htr2a, Ikzf1, Smurf2, Cpe, Stk38, Syngr3, Ankrd23, Cep97, Vps37b, Cited4,
Nme4, Tdrkh, Malt1, Rell1, Vdr, Ggt1, Tst, Lrig3, Arl4c, Igfbp4, Smap2, Slc16a10, Rtn4rl1, Haao, GM20388, Fancd2, Cd40lg, Gucd1, Igfbp7, Clip1, Ccr7, Znrf1, St8sia1, Gucy1b1, Lypd6b,
Pcsk1, Pde4b, Ddr1, Scpep1, Rasa3, Sntg2, Gclm, Fbln1, Themis, Mettl9, Pltp, Stom, Serpinb1a, Pole2, Gpr183, Phf20l1, Ahr, Paqr7, Stmn1, Apol7e, Plekhf1, Nynrin, Il7r, Ca5b, Sgk1,
Als2cl, Dyrk2, Ttc7b, Il1rl2, Pik3r5, Lrrc75b, Pdlim4, Rnf166, Anxa2, Lmo4, E2f1, Ptpra, Klhdc1, Scart1, Podnl1, Ltb4r1, Klf10, Trgc1, Dapl1, Dsp, Rph3al, Prr5l, Tgfbr3, Daw1, St3gal6

Down-regulated or lower (250):
Ralgds, Etv5, Ica1, Apobec1, Il10ra, Rnf122, Ikzf2, Vill, Gm8281, Il2ra, Arnt2, Oas1a, Cd83, Col16a1, Slc39a4, Fgl2, Rhod, Evi5, Klrg1, Khdc1a, Fgr, Bcam, Ly6e, Cish, Plcb3,
Scin, Serpina3g, Frmd6, Fcmr, Ptprj, Penk, Atp6v0a1, Gm3252, Gpr34, Neb, Ces2c, Pear1, Zfp870, Atp6v0d2, Icam1, D830030K20Rik, Nr3c2, Slc2a3, Sema6d, Fam174b, St14, Slc4a7, Mmd, F13a1, Fam241b,
Unc93b1, Niban1, Enpp5, Apobec3, Bmyc, Peak1, Nrbp2, Cst7, Sytl1, Mid1, Myo1e, Cd74, Adap1, Rasip1, Pon3, Pnkd, Ebi3, Tdpoz8, Rec8, Lclat1, Decr1, Lamc1, Tnfrsf18, Il2rb, Slc7a10,
Lrrk1, Ctsf, Dtx4, Tnfrsf4, Il10rb, Lrrc32, Ube2l6, Cd72, Plagl1, Gbp3, Plcl1, Arrdc4, Rin2, Gm3020, Gm3248, Ncmap, Lyn, Foxp3, Naip5, Rhoh, Cdcp1, Unc119, Naprt, Axl, Cd79b,
Kif13a, Pde2a, Tnfrsf8, Gata1, Trp53i11, Src, Vav2, Scamp1, Hgfac, Arhgef12, Cd101, Dnah7a, Coro2a, Hdac9, Entpd1, Lrig1, Gm3512, Ccr8, Tmem51, Glt28d2, Gprasp2, Rcn1, Apol9b, Slc52a3, Itgb8,
Tnfrsf9, Dgat2, Sdc4, Lrrc61, Gfra1, Sp6, Lrrn4, Slc28a2b, Alox8, Gm10409, Amdhd1, Cnpy2, Pglyrp1, Bicd1, Swap70, Sh3d19, Cd27, Tlcd5, Gsto1, Prnp, Ntn4, Snx13, Gm8237, Tmbim1, Nrn1,
Psen2, Ephx1, Ttn, Gm15989, Art3, Ighm, Tnfrsf1b, Nrp1, Zcchc18, Ergic1, Gm6637, Lhfpl1, Fam3c, Izumo1r, Lrrc66, Rragd, Tnfsf10, Rapgef5, Ighg3, Icosl, Socs1, Mctp1, Capn5, Ptpn13, Gm3558,
Gm3488, Il1r2, Neo1, Spin2c, H2-Q6, Pvrig, Epcam, Serinc3, Mid1-ps1, Tmem158, Dscam, Gpr83, Noxa1, Itm2c, Mgat5, Samsn1, Gm12250, Il1rn, Phlpp1, Cc2d2a, Wwp1, Abcb1a, Tmem243, Cd200r1, Laptm4b,
Gm14125, Cyp4v3, Nid2, Ggt7, Wls, Dipk1c, Dapp1, Gm5541, Bmp7, Bid, Cpq, Vegfc, Gimap5, Arhgef5, Csf1, Sh3gl3, Cep112, Larp1b, Adss1, Plpp1, Cd86, Igflr1, Sh3bgrl2, Cybb, Cd80,
Serpinc1, Tspan3, D630039A03Rik, Asb2, Irf8, Tlr7, Gnaq, Pctp, Gm3383, Hgf, Gbp7, Itgae, Matn2, Snx9, Cd81, Cables1, Fgf16, Sh3tc1, Ighd, C1qtnf6, Il1rl1, Gm3667, Catsperd, Bco2, Reps1

Gene set: Foxp3Rfp Foxp3 Egfpicre Foxp3-Deficient GSE129472 2
Study: GSE129472
